BRD-K92379545
Homo sapiens, Harmonizome dataset LINCS L1000 CMAP Chemical Perturbation Consensus Signatures

Set type: small molecule perturbation
Association: gene-small molecule associations by differential expression of gene following small molecule perturbation
Measurement: gene expression by L1000 assay

Increased expression (221):
ACOX3 CSTPP1 TMPRSS15 SMARCAL1 ARHGAP1 LETM1 PAAF1 BABAM2 R3HDM1 CELA2A H2AJ SERPINB6 NEU2 MTCH1 CLPS WFS1 PSMC3IP CD160 CPLX2 TECPR2 KCNC2 GPR32 SLC25A1 CTRB2 PHLDB1
TAX1BP3 OGFOD2 CUZD1 NUDT4 PAIP2B MAGEB3 GNAT1 COX15 P2RY14 PEX10 RIN1 PPP3CC TGFBRAP1 TNFSF12 GRSF1 TLE6 SLC44A4 BIN1 ARL2 ASAH1 QKI MAP2K5 ADD1 KARS1 FGF17
SORBS3 POP5 KRT3 ZNF197 CLBA1 TGM2 PDX1 INS HDAC4 CES1P1 UBL4A LARS2 RUSC1 NSD2 SMAD3 CPA1 DHRS11 RRAS MYL7 CCDC106 PARG ARFGAP2 B3GNT4 TEX261 CDC16
ANXA11 NACA2 TBKBP1 PNLIP RBM17 PSMB9 AURKAIP1 DNPEP C3orf18 TTC27 H2BC12 TMPRSS11E EPM2A RDH8 SIDT2 BLVRA PSMB10 CTRC CCDC92 ZDHHC18 CTPS2 CDX2 SETD3 CRNN ALDH1A2
PRSS1 ATIC ASMT COCH ALG3 LTA4H GZMH KLK12 UPK3A DRD4 PFKP SORD USP32 TRIOBP MYL5 ERBB2 SMARCD1 ADCK2 MBOAT2 PNLIPRP2 ZNF236 MTMR1 PSD SEMA3D H2BC11
COPZ1 TRAFD1 RITA1 MUL1 SLC10A3 TMEM127 BTN3A2 PDLIM1 DRC8 TBX2 HOOK2 ARHGEF18 MPI ADRA2A TBC1D5 ZNF639 NPAS1 SNX24 TAS2R9 CTRL TXK SLC48A1 CENPO ENDOG PLCE1
TAPBPL GALNT2 PSEN2 ANO10 UBE2D4 SGSH PSME3IP1 IL32 CAMKMT RNF126P1 AGAP2 NMRK2 ABCC4 SYDE1 POLA1 FBXW4 IQCC DDX42 NLRX1 NCOA1 CCL17 HOMER2 PRELP DROSHA MAP6D1
TBL1X AKR1B1 ARMH3 HK1 TMEM97 MSL3 TGM1 POFUT1 CD247 PDLIM4 KRT4 GTF3C2 PLTP CNPPD1 KLRF1 PITX2 SPX CDKN2B PPM1G SMS CNDP2 SV2C GLT8D1 ENTPD4 EIF2B4
NIN PACSIN3 RPH3AL DENND2A SVIL DPAGT1 SEPTIN11 DOLK DCTN2 THADA TTLL5 ZMIZ2 VCL PPY ERCC2 CARS2 GZMA APPL1 DENND5A F11R LRBA

Decreased expression (250):
PEPD, CYP1A2, PON1, PRR11, UBQLN4, PTGS2, ALPK1, TFR2, TDO2, ITIH4, AKAP6, MTMR6, PTK2B, SPP2, NR4A2, EPHB4, GTF2H3, LGI2, C6, HABP2, HAO1, HPR, CABIN1, RGS17, LPAR2,
TM4SF4, CYP4F2, MAPK8, CACNB4, LRRC37A3, NTNG1, ZNF611, NEK2, C8B, POLR1B, XRCC2, TAF1, N4BP2L1, DIO1, UPB1, POLR2J4, HSPA9, ANG, NCOA3, GSTA1, CCDC177, PTPN7, ZNF721, PLG, ZNF701,
GADD45A, HPX, MAGOH, ZNF44, ADH1A, DIP2A, ZNF160, LRP12, SS18, ZNF281, KCNC1, PODNL1, PON3, PPFIBP1, SCUBE3, SNRPN, RNF115, AKR1C4, GRIN2C, HAUS2, ATP8B1, DAPP1, CETP, CFHR2, ANKRD12,
APCS, PDPR, CPB2, CAV2, C8G, MATR3, KCTD20, NUP58, TNFSF8, ZNF12, ZNF654, C8A, CLEC4M, AKAP17A, NIPBL, ZNF665, AFM, ST3GAL6, PROZ, CBL, ELF1, SLCO1B1, CA2, NEAT1, ZNF778,
BRD2, LECT2, DPYS, IFNGR1, KCNA1, ITIH1, KNG1, NRXN3, PTPRK, SLC10A1, OR2C1, ORM1, PCGF3, SMG1, OTC, CD44, IFNA21, FBXW12, F9, CSNK1A1, TSPAN5, PRKCE, SDS, PROX1, GUSBP3,
RFNG, CETN3, CDH11, BAAT, CALCRL, TSPO2, ZFP36, TIMM17A, TMEM50B, CHST4, MFSD11, ERN1, GCKR, STAT2, F5, VSNL1, SP100, HSPA13, GPR75, SIGLEC9, RBM25, PRKAB2, ENY2, GPSM3, CALB1,
PRRC1, TCP11, MMP19, SLC38A2, SELENOF, CYP2E1, ROCK1, UTY, ARHGEF38, SIKE1, AADAC, HMGB1, SMARCA5, FCN3, KCNE2, VTCN1, RDH16, DERL1, PPFIA4, GRIN2A, BCL6, AGXT, CHD2, TRIM10, PIK3CA,
SERINC1, RSL24D1, FOXI1, RARB, ASGR2, FGB, DNAJB9, APOH, ASS1, FLCN, SLC1A6, SRP9, MAT1A, RAB14, CCDC68, VEZT, ETNPPL, KLHL11, FGA, DRC4, DBF4B, BSDC1, MEG3, COL1A2, UGT2B15,
CHRM5, UBXN7, DHFR, FAABTP, SMARCD2, CLK4, SLC22A1, PELI1, GPLD1, CRB1, PRR15L, TNRC6B, BCHE, CWC25, AZGP1, BET1L, THRB, ASCL3, ISG20L2, KDM6B, ANKRA2, SERPINC1, TXNL4B, SLCO1B3, FRMD8,
POSTN, IGFBP3, SLC27A5, CCL16, FGF4, FAM76A, HYAL1, TM2D1, CEPT1, CYP2C9, ANGPTL3, SH2B2, GNA14, DNMT3L, MZF1, SYBU, PRCC, FBXW7, ITGA10, ZNF136, ATP2B2, TFAP2A, ILKAP, C5, FGG
